GET4
Homo sapiens, Harmonizome dataset CM4AI KOLF21J CRISPRi Gene Perturbation Atlas

golgi to ER traffic protein 4 homolog (S. cerevisiae).  (NCBI Entrez Gene Database, 51608)

Set type: gene perturbation
Association: gene-gene perturbation associations by differential expression of gene A following perturbation of gene B
Measurement: gene expression by RNA-seq

Increased expression (222):
FGF23, SHC2, PAX7, ASPA, TNFSF13, GYPB, KCNMB1, SLC23A3, GFI1, RFPL3, OSR2, OR10A4, SLC6A1, FAM180A, XAF1, OR52A5, OR2A42, INSM2, SSTR1, GLYAT, CLEC19A, THRSP, ABCG5, BSX, LOC105378220,
NR4A3, CCDC87, BTBD16, PITX1, IRX4, NEUROD2, ICAM4, LPA, ACOT12, TAS2R19, PTGER2, ZNF324B, CRX, TTLL8, MEIKIN, LRRIQ4, NPIPA8, WNT8B, MUC20, LPO, PDE6A, CSNK2A2IP, STYXL2, GPAT3, NECTIN4,
TOMM70, DEFB108B, PCDHGA9, OTOF, ROPN1B, OR9H1, ANGPTL8, ALPG, KIF1C-AS1, PVALEF, CLEC20A, H2BC3, MINAR2, CLXN, PLAAT4, LOC112694756, LBHD2, SPRR2F, RSPH4A, TNFSF8, CREB3L3, TBX4, LRIT3, CYP3A4, POMC,
NKX2-6, ARHGDIB, SCARA5, TSSK4, NPFF, CCR4, KHDC1L, GATA1, GATA5, ACE2, ROPN1, GPR85, SAMD15, PGA3, C6, HLX, OXER1, CFAP47, LAIR1, CTSW, SLC38A8, PSG4, GOLGA6B, WFDC1, WNT7B,
UGT2B17, LRRC25, MKRN3, ORM2, OR13G1, NMBR, SLC32A1, NANOGNB, CXCR6, CDH19, HUS1B, ALDH3B1, SVOP, TBX1, PTPN20, PRR35, TEX12, EGR2, EGR3, TEKT2, ISL1, AMN, VWA3A, CDH17, TBXA2R,
PRPH2, GABRR3, INCA1, CXCR4, CDC14C, TCF21, RIIAD1, GCNT3, MAEL, CHRM1, EIF4E1B, HSPB9, ZNF534, GSDMA, KRTAP10-4, SIDT1, CFB, C4BPA, ITGAX, ADAM29, NKPD1, RORC, SRD5A2, SLC17A3, CLIC5,
GPR150, OR2C1, FNDC8, CCDC154, GAL3ST2, ESPNL, RGS11, ETV3L, SCML2, WDFY3, LDLR, CEL, CBFA2T2, EDIL3, DIPK1A, YAP1, FAM171A2, PLPPR2, SLC35A5, PJA2, NUP58, EFNA3, PCSK5, COG5, TMEM69,
USP24, PCDHB9, RANGAP1, CNR1, SARS2, DPH1, ZNF852, ZMYM4, NDUFA2, SKA3, IRAK4, WNK3, RHOU, HSD3B7, KCNJ4, SHLD3, SPATA32, WAS, ERN2, NDUFS3, HS3ST6, MED17, RFC3, RECQL, EDF1,
DHX40, SHCBP1, MTA1, CDC42BPA, TRIM24, TAX1BP1, HNRNPLL, CALU, COPS3, MOSPD2, BOLA3, HMGCS1, DNAJB6, SACK1H, PRKCI, UGT3A2, BAZ2B, CYSTM1, UNC80, FDFT1, NADK, LFNG

Decreased expression (119):
- SMIM47 (small integral membrane protein 47)
- BMP8B (bone morphogenetic protein 8b)
- LRRC10B (leucine rich repeat containing 10B)
- TNS4 (tensin 4)
- CAPS (calcyphosine)
- RAMP3 (receptor activity modifying protein 3)
- MIXL1 (Mix paired-like homeobox)
- TMEM184A (transmembrane protein 184A)
- GLB1L (galactosidase beta 1 like)
- IL32 (interleukin 32)
- OPN1SW (opsin 1, short wave sensitive)
- TMEM45B (transmembrane protein 45B)
- CD8A (CD8 subunit alpha)
- MMP3 (matrix metallopeptidase 3)
- PTGDR (prostaglandin D2 receptor)
- PDE7B (phosphodiesterase 7B)
- CCL5 (C-C motif chemokine ligand 5)
- SYT15B (synaptotagmin 15B)
- IFT70B (intraflagellar transport 70B)
- TMEM196 (transmembrane protein 196)
- PCP4L1 (Purkinje cell protein 4 like 1)
- OR51M1 (olfactory receptor family 51 subfamily M member 1)
- CSAG3 (CSAG family member 3)
- TMEM179 (transmembrane protein 179)
- MYOT (myotilin)
- MIP (major intrinsic protein of lens fiber)
- CIROZ (ciliated left-right organizer protein containing ZP-N domains)
- GABRB2 (gamma-aminobutyric acid type A receptor subunit beta2)
- INHBB (inhibin subunit beta B)
- SLC6A3 (solute carrier family 6 member 3)
- ZBTB42 (zinc finger and BTB domain containing 42)
- FRS3 (fibroblast growth factor receptor substrate 3)
- GRIN1 (glutamate ionotropic receptor NMDA type subunit 1)
- EPHA3 (EPH receptor A3)
- FAM151A (family with sequence similarity 151 member A)
- RIN3 (Ras and Rab interactor 3)
- ITGA11 (integrin subunit alpha 11)
- CNTD1 (cyclin N-terminal domain containing 1)
- NPFFR1 (neuropeptide FF receptor 1)
- GCK (glucokinase)
- ZNF835 (zinc finger protein 835)
- CDH15 (cadherin 15)
- MZB1 (marginal zone B and B1 cell specific protein)
- CLEC4G (C-type lectin domain family 4 member G)
- CCDC110 (coiled-coil domain containing 110)
- LRRC7 (leucine rich repeat containing 7)
- DHX8 (DEAH-box helicase 8)
- DISP2 (dispatched RND transporter family member 2)
- CCN2 (cellular communication network factor 2)
- ELMOD1 (ELMO domain containing 1)
- CDH12 (cadherin 12)
- AQP11 (aquaporin 11)
- SULT1A1 (sulfotransferase family 1A member 1)
- TMEM106C (transmembrane protein 106C)
- CPT1B (carnitine palmitoyltransferase 1B)
- ZNF551 (zinc finger protein 551)
- NUCB2 (nucleobindin 2)
- RET (ret proto-oncogene)
- MGAT5 (alpha-1,6-mannosylglycoprotein 6-beta-N-acetylglucosaminyltransferase)
- LSM1 (LSM1 homolog, mRNA degradation associated)
- CRYZL2P-SEC16B (CRYZL2P-SEC16B readthrough)
- AP4B1 (adaptor related protein complex 4 subunit beta 1)
- PNPLA4 (patatin like domain 4, phospholipase and triacylglycerol lipase)
- SMIM19 (small integral membrane protein 19)
- ENPP1 (ectonucleotide pyrophosphatase/phosphodiesterase 1)
- TECTA (tectorin alpha)
- GFRA3 (GDNF family receptor alpha 3)
- TNFSF9 (TNF superfamily member 9)
- SHD (Src homology 2 domain containing transforming protein D)
- NIBAN3 (niban apoptosis regulator 3)
- RAI2 (retinoic acid induced 2)
- GNMT (glycine N-methyltransferase)
- RHBDD3 (rhomboid domain containing 3)
- TMEM102 (transmembrane protein 102)
- OR3A2 (olfactory receptor family 3 subfamily A member 2)
- ZNF830 (zinc finger protein 830)
- FGFR1OP2 (FGFR1 oncogene partner 2)
- COX11 (cytochrome c oxidase copper chaperone COX11)
- CALN1 (calneuron 1)
- NGFR (nerve growth factor receptor)
- H2BC9 (H2B clustered histone 9)
- PNMA6A (PNMA family member 6A)
- GBA1 (glucosylceramidase beta 1)
- HJV (hemojuvelin BMP co-receptor)
- GCAT (glycine C-acetyltransferase)
- CARD19 (caspase recruitment domain family member 19)
- HYAL3 (hyaluronidase 3)
- STBD1 (starch binding domain 1)
- ADH4 (alcohol dehydrogenase 4 (class II), pi polypeptide)
- ACSBG2 (acyl-CoA synthetase bubblegum family member 2)
- PAQR5 (progestin and adipoQ receptor family member 5)
- P2RY14 (purinergic receptor P2Y14)
- NUDT17 (nudix hydrolase 17)
- RGS5 (regulator of G protein signaling 5)
- MRPL50 (mitochondrial ribosomal protein L50)
- FAM185A (family with sequence similarity 185 member A)
- EGFL6 (EGF like domain multiple 6)
- SLC46A1 (solute carrier family 46 member 1)
- PLAT (plasminogen activator, tissue type)
- HHAT (hedgehog acyltransferase)
- TAMM41 (TAM41 mitochondrial translocator assembly and maintenance homolog)
- CRYBA4 (crystallin beta A4)
- FAM149B1 (family with sequence similarity 149 member B1)
- WDSUB1 (WD repeat, sterile alpha motif and U-box domain containing 1)
- UBE3B (ubiquitin protein ligase E3B)
- HHIP (hedgehog interacting protein)
- RPUSD3 (RNA pseudouridine synthase D3)
- TRIM16 (tripartite motif containing 16)
- RAB31 (RAB31, member RAS oncogene family)
- RNF125 (ring finger protein 125)
- FCHO2 (FCH and mu domain containing endocytic adaptor 2)
- RABGEF1 (RAB guanine nucleotide exchange factor 1)
- HID1 (HID1 domain containing)
- SMIM18 (small integral membrane protein 18)
- ELP2 (elongator acetyltransferase complex subunit 2)
- ZNF704 (zinc finger protein 704)
- SGSH (N-sulfoglucosamine sulfohydrolase)
- MOGS (mannosyl-oligosaccharide glucosidase)
- MXRA8 (matrix remodeling associated 8)
